Leishmania major_human_dendritic cells_GDS5086_microbe:151
Homo sapiens, Enrichr library Microbe Perturbations from GEO

Study: GDS5086
Set type: genes differentially expressed after infection
Resource: http://www.ncbi.nlm.nih.gov/geo/

Up-regulated or higher (264):
RAP1B, MMP9, FABP5, COLCA1, TNFAIP6, FDX1, RASSF3, ACP5, PSTPIP2, CTSH, WNT5A, NR4A3, WARS1, LGMN, PRXL2B, RAB8B, VMA22, PPP1CB, PLXNC1, TAP1, JPT1, SEPHS2, BIRC3, MTHFD2, IFIT1,
MT1HL1, IRF8, RFTN1, SEC22B, RAB10, RSAD2, LYZ, VOPP1, ASAH1, CCL5, NR1H3, HLA-DQA1, MRPL40, ACOT9, IFIT2, CD81, MREG, MSANTD3, CSTB, LITAF, GCH1, TFRC, DYNLT1, IFI30, ACP2,
MOB1A, UBE2L6, CYTIP, TANK, WTAP, CYP1B1, HLA-E, NBPF15, GRSF1, HLA-DRB1, CEBPB, GNA13, LXN, DTX3L, MT1E, IFITM3, FTH1P5, HLA-C, LY75, LOC100133583, TXN, CRIM1, ANXA5, DPYSL2, HLA-DRB5,
SOAT1, SLC7A11, IFI44L, FUCA1, LGALS1, GPR137B, SDCBP, ATP6AP1, NABP1, MRFAP1, MARCKS, GJB2, HLA-G, COXFA4L3, PLSCR1, HLA-B, IFI6, UBD, GBP1, RPS27L, ID2, IL10RA, NT5C3A, TMEM255A, CCL17,
GM2A, CD40, ETV3, CTSL, NMI, WFDC21P, CSF2RB, PGAM1, CLIC2, ADAR, LAMP3, RNF13, NCOA4, RAB9A, PSMA4, GPX4, CAPG, MT2A, CREG1, PRDX1, MT1X, HLA-J, MX1, IFITM1, PSMB9,
ADAMDEC1, HERPUD1, PALM2AKAP2, PFKFB3, GRN, TMEM50A, APOL3, CD83, ATOX1, CMPK2, B4GALT5, GPNMB, RPL21, LOC728825, CYB5A, STAT2, MX2, AHR, DMXL1, BCL2A1, IER5, CD58, PLIN2, SLAMF7, TLR8,
PSME2, CNIH1, FSCN1, FTL, CHMP5, CCL22, RAC1, ACSL1, WASHC2C, TMEM123, CST7, PLA2G7, PSMA6, GSDME, CXCL16, PLPP3, OPHN1, GNS, GSTO1, DNAJA1, UBC, BLOC1S2, LSP1, BASP1, LYSET,
FTH1, IFITM2, HLA-DRA, RGS1, POGLUT1, PSAP, HMGN3, FCER1G, CCR7, SRGN, IFIT3, STAT1, GBP3, SQOR, MYD88, CHI3L1, FPR3, CTSD, CDKN1B, CSTA, CARD16, CLIC4, CYB561A3, GABARAPL2, LAP3,
SSB, ANXA7, NDUFB3, BTG1, EEF1A1P9, ARL8B, IFI27, IFIH1, SAT1, B2M, DDX60, VIM, CD164, CYP27A1, HLA-A, CTSB, GPR160, TMEM138, CIRSR, TRIM22, EPSTI1, OAS1, GLA, MT1H, ATF4,
TNFSF13B, ALAS1, ISG15, CCL15-CCL14, MARCKSL1, SOD2, LDHA, CMTM6, IL12B, APOBEC3A, SDHD, HPRT1, SNX10, IL13RA1, SLC31A2, SPP1, TXNRD1, ALDH2, LGALS3, SAMSN1, PNRC1, SPPL2A, CASP1, IDO1, G0S2,
ISCU, HK2, IFNGR2, SMS, OAS3, HLA-F, IL7R, PTGER4, KYNU, CXCR4, ATP6V1A, ANXA4, CTSS, HERC5

Down-regulated or lower (336):
ACTB, ACTG1, ACTR2, ADI1, ADO, AIF1, ANP32B, AP2M1, AP2S1, ARHGAP18, ARHGDIB, ARHGEF6, ARL6IP1, ARPC1B, ARPC2, ARPC3, ARPC5, ARRDC4, ATP1B1, ATP5MC3, ATP5MK, ATP5PB, ATP5PF, ATP6AP2, ATP6V0B,
ATP6V0D1, BHLHE40, BLOC1S6, BLVRB, C1orf162, C1orf54, C1QA, C1QC, C3AR1, CA2, CALM2, CAP1, CAPZA2, CCL13, CCL18, CCL2, CCL3, CCL4, CCNH, CCR1, CD14, CD1A, CD1B, CD1C, CD1E,
CD302, CD52, CD53, CD86, CD93, CDIPT, CFL1, CHCHD7, CKLF, CLEC10A, CLEC4A, CLEC7A, CLIC1, CLTC, COTL1, COX6B1, COX8A, COXFA4, CPVL, CSF1R, CSNK2B, CST3, CTSC, CTSZ, CXCL8,
CYFIP1, DAB2, DAD1, DCAF6, DCSTAMP, DDOST, DDX5, DNASE1L3, DPM1, DSTN, EEF1B2, EEF1G, EEF2, EGR1, EGR2, EGR3, EIF3K, EIF3L, EMB, ENPP2, EVI2A, EVI2B, F13A1, FABP4, FAM13B,
FBP1, FCER1A, FCGR2B, FGL2, FOXQ1, GDI2, GGTA1P, GLIPR1, GLUD1, GMFG, GPR183, GPX1, GPX3, GTF3C6, H2BC12, H3-3B, HAT1, HCLS1, HIF1A, HLA-DMA, HLA-DMB, HLA-DRB3, HMGN2, HMOX1, HNRNPA1,
HSPA5, HSPA8, IDH1, IER2, IER3, IGSF6, IL1R2, INSIG1, IQGAP1, ITGAM, ITGAV, ITGB2, ITM2B, KBTBD8, KCTD12, KLF10, LAPTM4A, LAPTM5, LDHB, LIMS1, LOC100509635, LOC100510495, LOC100510692, LPL, LST1,
LY96, LYPLA1, MAF, MAFB, MAFF, MAPK6, MCUR1, MDH1, METRNL, MFSD1, MMADHC, MMP12, MNDA, MRC1, MRPL3, MS4A4A, MS4A6A, MSN, MT-ATP6, MT-CO2, MT-ND2, MT-ND3, MYL6, NACA, NCF2,
NDUFS5, NME7, NPC2, NPTN, OAZ1, OSTC, PABPC1, PABPC3, PAPSS1, PET100, PFDN5, PICALM, PKIB, PLAU, PON2, PPBP, PPIB, PPP1CC, PRAG1, PRDX6, PRNP, PTDSS1, PTMA, PTMAP5, PTTG1IP,
PTX3, PYCARD, QPCT, RAB13, RAB31, RAC2, RACK1, RAP2A, RBM3, RCAN1, REEP5, RGCC, RGS2, RNASE1, RNASE6, RNASEK, RNASET2, RPL10A, RPL11, RPL12, RPL13, RPL13A, RPL13AP6, RPL14, RPL15,
RPL18AP3, RPL19, RPL22, RPL23, RPL23A, RPL24, RPL26, RPL27, RPL27A, RPL28, RPL29, RPL3, RPL30, RPL31, RPL32, RPL34, RPL35, RPL36A, RPL37, RPL37A, RPL39, RPL4, RPL41, RPL5, RPL6,
RPL7, RPL7A, RPL8, RPL9, RPLP0, RPLP0P6, RPLP1, RPLP2, RPN1, RPS11, RPS12, RPS13, RPS15, RPS16, RPS17, RPS18, RPS19, RPS2, RPS20, RPS23, RPS24, RPS25, RPS26, RPS27, RPS29,
RPS3, RPS3A, RPS4X, RPS5, RPS6, RPS7, RPS8, RPSA, RRP1B, S100A4, S100A6, SAMHD1, SDC2, SELENOP, SH3BGRL, SH3BGRL3, SLA, SLAMF8, SLC25A3, SLC25A5, SLC25A6, SLC27A3, SLC38A6, SLCO2B1, SMIM15,
SNX2, SNX5, SNX6, SPINT2, SPRED1, SRP9, SRSF5, SUCNR1, TALDO1, TGFBI, THBD, TIGAR, TM6SF1, TM9SF2, TMA7, TMSB4X, TMT1A, TNFRSF11A, TOB1, TPT1, TREM2, TUBA1A, TUBA1B, TUBA1C, TUBB6,
TYROBP, UBA52, UBB, UBL3, UCP2, UQCR10, UQCRH, UQCRQ, VAMP3, VAMP8, YWHAQ
